Set: GSE245354 6 V 5 HEMIN HUMAN
Species: Homo sapiens
Database: Enrichr library RummaGEO DrugPerturbations 2025
Study: GSE245354
Set type: genes differentially expressed after treatment with a drug or compound
Resource: https://rummageo.com/

Down-regulated or lower (7):
SLAMF1, CHRNA2, OR10K1, OOSP1, NT5C1B-RDH14, TNFRSF13B, GSG1
